Organism: Homo sapiens
Source: Enrichr library LINCS L1000 Chem Pert
Set type: genes differentially expressed after treatment with a drug or compound
Resource: https://clue.io/

Up-regulated or higher (94):
- RFC5 (replication factor C subunit 5)
- PLXNB2 (plexin B2)
- HTR3A (5-hydroxytryptamine receptor 3A)
- NQO2 (N-ribosyldihydronicotinamide:quinone dehydrogenase 2)
- MLN (motilin)
- KPNB1 (karyopherin subunit beta 1)
- WASHC3 (WASH complex subunit 3)
- DDX19A (DEAD-box helicase 19A)
- VEGFA (vascular endothelial growth factor A)
- POU5F1P4 (POU class 5 homeobox 1 pseudogene 4)
- ABI2 (abl interactor 2)
- AFF1 (ALF transcription elongation factor 1)
- FASTKD5 (FASTK mitochondrial RNA regulator 5)
- SYNRG (synergin gamma)
- PPFIBP2 (PPFIB scaffold protein 2)
- CEP76 (centrosomal protein 76)
- H2BC4 (H2B clustered histone 4)
- DYSF (dysferlin)
- PRR16 (proline rich 16)
- DTX2 (deltex E3 ubiquitin ligase 2)
- WSB1 (WD repeat and SOCS box containing 1)
- KDM6A (lysine demethylase 6A)
- P2RY14 (purinergic receptor P2Y14)
- KIF22 (kinesin family member 22)
- TGM2 (transglutaminase 2)
- CD44 (CD44 molecule (IN blood group))
- CCND2 (cyclin D2)
- ZNF10 (zinc finger protein 10)
- MARS1 (methionyl-tRNA synthetase 1)
- EI24 (EI24 autophagy associated transmembrane protein)
- ZNF862 (zinc finger protein 862)
- ARHGAP19 (Rho GTPase activating protein 19)
- NPRL3 (NPR3 like, GATOR1 complex subunit)
- XK (X-linked Kx blood group antigen, Kell and VPS13A binding protein)
- CXCR4 (C-X-C motif chemokine receptor 4)
- LRFN4 (leucine rich repeat and fibronectin type III domain containing 4)
- KIF18B (kinesin family member 18B)
- DTL (denticleless E3 ubiquitin protein ligase adapter)
- ZNF83 (zinc finger protein 83)
- OGT (O-linked N-acetylglucosamine (GlcNAc) transferase)
- OSBPL7 (oxysterol binding protein like 7)
- NRXN2 (neurexin 2)
- PRDX3 (peroxiredoxin 3)
- GRK6 (G protein-coupled receptor kinase 6)
- ZNF821 (zinc finger protein 821)
- KCNF1 (potassium voltage-gated channel modifier subfamily F member 1)
- GABBR2 (gamma-aminobutyric acid type B receptor subunit 2)
- HUS1 (HUS1 checkpoint clamp component)
- INO80B (INO80 complex subunit B)
- RAD50 (RAD50 double strand break repair protein)
- CXCL2 (C-X-C motif chemokine ligand 2)
- ELF5 (E74 like ETS transcription factor 5)
- TBC1D1 (TBC1 domain family member 1)
- DKFZP434A062 (uncharacterized LOC26102)
- ATP2A3 (ATPase sarcoplasmic/endoplasmic reticulum Ca2+ transporting 3)
- CAST (calpastatin)
- NPEPL1 (aminopeptidase like 1)
- SFRP1 (secreted frizzled related protein 1)
- IDH3A (isocitrate dehydrogenase (NAD(+)) 3 catalytic subunit alpha)
- TCP10L (t-complex 10 like)
- LEPR (leptin receptor)
- RBCK1 (RANBP2-type and C3HC4-type zinc finger containing 1)
- LMO4 (LIM domain only 4)
- CLCNKB (chloride voltage-gated channel Kb)
- CD80 (CD80 molecule)
- TRAPPC6A (trafficking protein particle complex subunit 6A)
- P2RY2 (purinergic receptor P2Y2)
- ATP6V0A1 (ATPase H+ transporting V0 subunit a1)
- TGM1 (transglutaminase 1)
- NPTN (neuroplastin)
- RIMS2 (regulating synaptic membrane exocytosis 2)
- KDM4A (lysine demethylase 4A)
- DNMT1 (DNA methyltransferase 1)
- CEP104 (centrosomal protein 104)
- TAF1A (TATA-box binding protein associated factor, RNA polymerase I subunit A)
- DYRK3 (dual specificity tyrosine phosphorylation regulated kinase 3)
- MRM1 (mitochondrial rRNA methyltransferase 1)
- PDS5A (PDS5 cohesin associated factor A)
- PDIA5 (protein disulfide isomerase family A member 5)
- NRP1 (neuropilin 1)
- PPIA (peptidylprolyl isomerase A)
- MSX1 (msh homeobox 1)
- PLSCR2 (phospholipid scramblase 2)
- TMPRSS3 (transmembrane serine protease 3)
- TOX (thymocyte selection associated high mobility group box)
- NRIP3 (nuclear receptor interacting protein 3)
- SOS2 (SOS Ras/Rho guanine nucleotide exchange factor 2)
- ITPK1 (inositol-tetrakisphosphate 1-kinase)
- BCL6 (BCL6 transcription repressor)
- IFT81 (intraflagellar transport 81)
- ZNF329 (zinc finger protein 329)
- SLC29A1 (solute carrier family 29 member 1 (Augustine blood group))
- ATP6V0C (ATPase H+ transporting V0 subunit c)
- QKI (QKI, KH domain containing RNA binding)

Down-regulated or lower (107):
R3HDM4 IGFBP2 COPB2 CEP83 DDX3X ADM BAX SPR CHD4 ARPC4 CTDSP1 ABLIM1 GAPDH DR1 HMGCS1 FAM114A2 HAGH ASIC2 CYBB BIRC2 EML4 ATP11B CTNND1 CALM1 GPR18
CDKN2A PHKG2 GATD3 APRT AHSG AICDA KHDC4 CCDC121 DENR CACNA1C BHMT HADH BZW1 CCL19 CPS1-IT1 GOLGA1 ARID5B GTF2IRD1 CENPM PPIL2 TNFRSF4 NOP14-AS1 CBL REX1BD RECK
CHST10 ARHGAP25 ADCY2 WIPI1 CHPF2 CCN2 DDR1 CYP2A7 AMPD2 DTYMK SUGCT FBXL12 BAMBI CSH1 GNL3L HADHB GTF2F1 TBC1D9B FBXO38 HGFAC AP1M2 CACNB1 DHX34 IGFBP1 TWF2
FEZ2 RHEB LINC00652 CCDC92 CELSR3 NPEPL1 APIP CLUL1 BNIP3L CALCB CFLAR PIK3R4 DNASE1L1 ATXN7L1 DLK2 GPAA1 RHOV CPS1 ATF7IP COIL ATG3 STK10 BABAM2 ABCA5 PDIA6
ABCC6 MKNK1 ADO COPS7A AHSA1 IQGAP1 EWSR1

Gene list: CPC012 HA1E 6H-BRD-K86472598-10.0
